Retigabine
Homo sapiens, Enrichr library Proteomics Drug Atlas 2023

Set type: proteins whose abundance changes after treatment with a compound
Resource: https://www.nature.com/articles/s41587-022-01539-0

Up-regulated or higher (147):
AKAP6 ALPK3 ANAPC16 ANKRD39 AP1S2 ARL4C ATP5F1D ATP8B3 ATXN1L BAG4 BBS10 BCAS2 CALM2 CASP10 CASTOR2 CCDC102A CCNG1 CHSY3 CIAO2B CKS2 CLTA CMC1 COA5 COMMD8 COPRS
COX5A COX5B COX6B1 COX7A2 COXFA4 CSRNP1 CUTA CXXC5 DBI DCTPP1 DNAL4 DOHH EFCAB7 ELOB ERVK3-1 FADS1 FXN GID8 GON7 GPRC5B GSKIP GTSF1 HAUS1 HGH1 HYPK
IP6K2 JPT1 KLHL21 LRFN4 LRRC58 LSM1 LSM3 MAP3K1 MAP3K5 MAST2 MCFD2 MCOLN2 MED22 METTL6 MID1IP1 MID2 MIEN1 MRFAP1 MRPL12 MRPL30 MRPL37 MRPL49 MTPN MYCBP MYO3A
NDUFB8 NFYB NPHP3 NRBP2 NUCB2 NUDT16 P3H2 PAIP2 PDCD5 PFDN1 PFDN4 PFDN5 PIP PLPP6 PMF1 POF1B POMP PPP1R2 PPP1R26 PPP2R5C PRPF40B PTMA PTMS RABIF RFNG
RGPD8 RND3 RNF115 RPE RPLP1 RPLP2 S100A2 SGSH SHC4 SLC41A2 SNCA SRF SSNA1 ST3GAL4 STARD4 SUV39H1 SYDE2 SYTL3 TENT5A TIMM10B TIMM13 TNFAIP1 TNIP2 TNNC2 TPM1
TRIM15 TRMT112 TTLL4 UBE2A UBE2B UBQLN1 UBQLN2 UBTD2 UPF3A UQCRB WSB1 YAP1 ZNF367 ZNF444 ZNF594 ZNF669 ZNF724 ZNRD2 ZRSR2 ZSCAN25 ZSCAN32 ZWINT

Down-regulated or lower (142):
- ABCC10 (ATP binding cassette subfamily C member 10)
- ABCC3 (ATP binding cassette subfamily C member 3)
- ABHD13 (abhydrolase domain containing 13)
- ACYP2 (acylphosphatase 2)
- ALDOA (aldolase, fructose-bisphosphate A)
- ALPP (alkaline phosphatase, placental)
- APOE (apolipoprotein E)
- AREG (amphiregulin)
- ARHGAP23 (Rho GTPase activating protein 23)
- ARHGAP31 (Rho GTPase activating protein 31)
- ARHGEF4 (Rho guanine nucleotide exchange factor 4)
- ATE1 (arginyltransferase 1)
- ATG4D (autophagy related 4D cysteine peptidase)
- ATP7B (ATPase copper transporting beta)
- B4GALT2 (beta-1,4-galactosyltransferase 2)
- BBS1 (Bardet-Biedl syndrome 1)
- BCL9 (BCL9 transcription coactivator)
- BET1 (Bet1 golgi vesicular membrane trafficking protein)
- BTG3 (BTG anti-proliferation factor 3)
- CARD19 (caspase recruitment domain family member 19)
- CBARP (CACN subunit beta associated regulatory protein)
- CDC42EP3 (CDC42 effector protein 3)
- CDH1 (cadherin 1)
- CHAC1 (ChaC glutathione specific gamma-glutamylcyclotransferase 1)
- CHRD (chordin)
- CMTM4 (CKLF like MARVEL transmembrane domain containing 4)
- COX19 (cytochrome c oxidase assembly factor COX19)
- CTHRC1 (collagen triple helix repeat containing 1)
- DHRSX (dehydrogenase/reductase X-linked)
- DUSP4 (dual specificity phosphatase 4)
- EIF2AK3 (eukaryotic translation initiation factor 2 alpha kinase 3)
- ENPP5 (ectonucleotide pyrophosphatase/phosphodiesterase family member 5)
- ERO1B (endoplasmic reticulum oxidoreductase 1 beta)
- F13A1 (coagulation factor XIII A chain)
- F5 (coagulation factor V)
- F8 (coagulation factor VIII)
- FAM117B (family with sequence similarity 117 member B)
- FBF1 (Fas binding factor 1)
- FBRSL1 (fibrosin like 1)
- FGF19 (fibroblast growth factor 19)
- FHIT (fragile histidine triad diadenosine triphosphatase)
- FOXRED2 (FAD dependent oxidoreductase domain containing 2)
- FRMD6 (FERM domain containing 6)
- FRRS1 (ferric chelate reductase 1)
- FYRD1 (FYRN and FYRC domains INO80 complex interactor 1)
- GABPB1 (GA binding protein transcription factor subunit beta 1)
- GEMIN2 (gem nuclear organelle associated protein 2)
- GLI2 (GLI family zinc finger 2)
- GPANK1 (G-patch domain and ankyrin repeats 1)
- GRAMD2B (GRAM domain containing 2B)
- GREB1 (growth regulating estrogen receptor binding 1)
- GRID1 (glutamate ionotropic receptor delta type subunit 1)
- GTF2IRD1 (GTF2I repeat domain containing 1)
- HBA1 (hemoglobin subunit alpha 1)
- HYKK (hydroxylysine kinase)
- IGFBP3 (insulin like growth factor binding protein 3)
- IGFBP5 (insulin like growth factor binding protein 5)
- IRF5 (interferon regulatory factor 5)
- JUN (Jun proto-oncogene, AP-1 transcription factor subunit)
- KCNN4 (potassium calcium-activated channel subfamily N member 4)
- KDM8 (lysine demethylase 8 (putative))
- KLF10 (KLF transcription factor 10)
- KLF4 (KLF transcription factor 4)
- KLK7 (kallikrein related peptidase 7)
- LAMC3 (laminin subunit gamma 3)
- LARP6 (La ribonucleoprotein 6, translational regulator)
- LETMD1 (LETM1 domain containing 1)
- LRRC20 (leucine rich repeat containing 20)
- LRRC46 (leucine rich repeat containing 46)
- MAN2C1 (mannosidase alpha class 2C member 1)
- MBOAT2 (membrane bound glycerophospholipid O-acyltransferase 2)
- MBP (myelin basic protein)
- MCPH1 (microcephalin 1)
- MISP3 (MISP family member 3)
- MPZL2 (myelin protein zero like 2)
- MTRES1 (mitochondrial transcription rescue factor 1)
- MTRF1 (mitochondrial translation release factor 1)
- NAPEPLD (N-acyl phosphatidylethanolamine phospholipase D)
- NEU3 (neuraminidase 3)
- NQO1 (NAD(P)H quinone dehydrogenase 1)
- PALB2 (partner and localizer of BRCA2)
- PBLD (phenazine biosynthesis like protein domain containing)
- PCBD2 (pterin-4 alpha-carbinolamine dehydratase 2)
- PDCD4 (programmed cell death 4)
- PEMT (phosphatidylethanolamine N-methyltransferase)
- PLAUR (plasminogen activator, urokinase receptor)
- PLEK (pleckstrin)
- PNPLA8 (patatin like domain 8, phospholipase A2)
- PRIMPOL (primase and DNA directed polymerase)
- PRMT6 (protein arginine methyltransferase 6)
- PSMB9 (proteasome 20S subunit beta 9)
- PXMP4 (peroxisomal membrane protein 4)
- QTGAL (queuosine-tRNA galactosyltransferase)
- QTMAN (queuosine-tRNA mannosyltransferase)
- RAP1B (RAP1B, member of RAS oncogene family)
- RNF170 (ring finger protein 170)
- RNF6 (ring finger protein 6)
- RPP21 (ribonuclease P subunit p21)
- SELENOI (selenoprotein I)
- SENP8 (SUMO peptidase family member, NEDD8 specific)
- SEPSECS (Sep (O-phosphoserine) tRNA:Sec (selenocysteine) tRNA synthase)
- SERPINE1 (serpin family E member 1)
- SGSM1 (small G protein signaling modulator 1)
- SH3BP5L (SH3 binding domain protein 5 like)
- SHFL (shiftless antiviral inhibitor of ribosomal frameshifting)
- SIGIRR (single Ig and TIR domain containing)
- SIPA1L2 (signal induced proliferation associated 1 like 2)
- SLC25A17 (solute carrier family 25 member 17)
- SLC6A8 (solute carrier family 6 member 8)
- SLC71A2 (solute carrier family 71 member 2)
- SMARCC2 (SWI/SNF related BAF chromatin remodeling complex subunit C2)
- SOCS2 (suppressor of cytokine signaling 2)
- SPATA13 (spermatogenesis associated 13)
- SRD5A3 (steroid 5 alpha-reductase 3)
- ST6GALNAC4 (ST6 N-acetylgalactosaminide alpha-2,6-sialyltransferase 4)
- TATDN2 (TatD DNase domain containing 2)
- TIMP3 (TIMP metallopeptidase inhibitor 3)
- TM2D3 (TM2 domain containing 3)
- TMEM102 (transmembrane protein 102)
- TMEM134 (transmembrane protein 134)
- TMEM161B (transmembrane protein 161B)
- TMEM208 (transmembrane protein 208)
- TMEM242 (transmembrane protein 242)
- TMOD2 (tropomodulin 2)
- TMTC2 (transmembrane O-mannosyltransferase targeting cadherins 2)
- TNFRSF10D (TNF receptor superfamily member 10d)
- TRAPPC6A (trafficking protein particle complex subunit 6A)
- TTC3 (tetratricopeptide repeat domain 3)
- TTC9C (tetratricopeptide repeat domain 9C)
- TUB (TUB bipartite transcription factor)
- TYSND1 (trypsin like peroxisomal matrix peptidase 1)
- UNC80 (unc-80 subunit of NALCN channel complex)
- WHR1 (winged helix repair factor 1)
- WTIP (WT1 interacting protein)
- XRCC5 (X-ray repair cross complementing 5)
- YDJC (YdjC chitooligosaccharide deacetylase homolog)
- ZFYVE28 (zinc finger FYVE-type containing 28)
- ZMAT3 (zinc finger matrin-type 3)
- ZNF250 (zinc finger protein 250)
- ZNF496 (zinc finger protein 496)
- ZNF672 (zinc finger protein 672)
- ZNF791 (zinc finger protein 791)
